# insulin_human_human embryonic stem cells (hESCs)_GSE71949_ligand:286

Organism: Homo sapiens
Source: Enrichr library Ligand Perturbations from GEO
Set type: genes differentially expressed after treatment with a ligand
Resource: http://www.ncbi.nlm.nih.gov/geo/

Up-regulated or higher (345):
ABHD1, ABLIM3, ACTL6A, ADAMTS14, ADAMTS4, ADRB2, AFAP1L1, AKAP3, ALMS1P1, ANKRD26P3, ANP32CP, APOL5, AQP4, ASB14, ASB16, ATP6V0D2, ATP6V1G3, ATP8B1, BARX2, BCDIN3D-AS1, BDKRB1, BHLHE22, BIN3-IT1, BPIFA4P, BPIFC,
C1QB, C3AR1, C4BPB, CASP16P, CCDC158, CCL1, CCL22, CCN5, CD163, CD207, CD300LF, CD38, CDH20, CDRT15, CDYL2, CETN1, CFAP119, CFAP53, CFH, CHI3L2, CHIA, CHRM2, CHRM4, CIDEA, CLC,
CLRN1-AS1, CLSTN2, COX7A1, CPED1, CSMD2-AS1, CYP17A1, CYP1B1-AS1, CYP4A22, CYP4B1, DEFA6, DEFB126, DHRS2, DLGAP2-AS1, DLGAP4-AS1, DMTN, DNAH12, DNAH8, DSCR8, DTWD2, DUSP15, EBF4, EBI3, EFCAB13, EGR1, ENPP7,
ENTPD2, ERLN, FAM187B, FAM78B, FAM87A, FAP, FCGR3A, FER1L5, FLJ32790, FLJ38379, FOXD2-AS1, GABPB2, GAGE8, GAPDHP62, GATD1-DT, GCA, GGTLC2, GJB4, GK2, GPR101, GPR52, GRIK1-AS2, GRIN3A, GRM6, GRM7,
GUCY2F, H1-9P, H3C12, HLA-DQA1, HOXA5, HOXD4, HPD, HSF2BP, IFNA14, IFNA16, IFNA17, IFNA21, IFNA4, IFNL2, IGFL1, IGLL3P, IL38, INHBA, INHBA-AS1, ISL1, KCNJ14, KCNJ3, KLF10, KLHL40, KLLN,
KLRK1, KRT13, KRT38, KRT76, KRT84, KRTAP1-3, KRTAP11-1, KRTAP13-1, KRTAP17-1, KRTAP7-1, KRTAP8-1, LALBA, LCE1E, LGALS14, LHFPL3-AS1, LINC00052, LINC00163, LINC00304, LINC00612, LINC00654, LINC00886, LINC00896, LINC00958, LINC00964, LINC01107,
LINC01111, LINC01187, LINC01477, LINC01599, LINC01816, LOC100128175, LOC100128416, LOC100129617, LOC100130705, LOC100131864, LOC100132005, LOC100132345, LOC100286925, LOC100287426, LOC100288282, LOC100422781, LOC100505774, LOC100506075, LOC100506231, LOC100506286, LOC100506480, LOC100506591, LOC100506652, LOC100507165, LOC100507186,
LOC100507197, LOC100507374, LOC100507461, LOC100509139, LOC100510356, LOC100996671, LOC101927159, LOC101927348, LOC101927539, LOC101927722, LOC101927766, LOC101927814, LOC101927914, LOC101928590, LOC101928937, LOC101929073, LOC101929241, LOC101929279, LOC101929312, LOC102546294, LOC146795, LOC149703, LOC151121, LOC283335, LOC283485,
LOC283745, LOC283856, LOC283887, LOC286191, LOC286297, LOC339685, LOC339978, LOC440570, LOC440934, LOC642817, LOC653160, LOC728805, LPO, LRRC70, LRRTM1, LYVE1, MAGEC3, MAMLD1, MED15P9, MOGAT1, MRGPRG-AS1, MS4A5, MT-CO3, MT-ND6, NEBL,
NEGR1-IT1, NEURL3, NLRP9, NMRAL2P, NPFFR1, NPPA, NUDT4B, OAS1, OR10H1, OR2A7, OR51A1P, OR51E1, OR52D1, OR8D2, P2RY10, PAG1, PATE1, PCGEM1, PDZK1IP1, PEBP4, PER3P1, PGBDF, PHEX-AS1, PLAAT4, PLAC1,
PLD6, PLSCR2, POM121L9P, PPP1R3A, PRL, PRNT, PRPS1L1, PSKH2, PTGR2, PTH2R, PTPRN, QNG1, QPCTL, RDH8, REPS2, RNF183, ROPN1, RPL21P19, RPL21P28, RPL7AP9, RPS10, RPS4XP6, RSAD2, RTL3, RTL9,
RTP5, S100G, SCARNA17, SCART1, SCGB1D2, SCNN1B, SCNN1G, SCUBE1, SELP, SEPTIN4, SERPINB5, SLAMF8, SLC17A1, SLC22A1, SLC22A24, SLC22A3, SLC30A4, SLC6A16, SLIT1-AS1, SLN, SMCO3, SMIM22, SNORA37, SOFU1, SOHLH1,
SOX17, SP140, SPP2, SPPL2C, SSTR5-AS1, ST8SIA5, STX1A, SULT1B1, SYNPR, TAAR9, TAS2R13, TAS2R38, TAS2R39, TAS2R45, TBC1D21, TEKT1, TEX41, TFAP2D, TLR7, TM4SF4, TMEM207, TMEM212, TMEM45B, TMEM8B, TMOD4,
TP53TG3B, TP53TG5, TPSD1, TPT1P8, TRPA1, TSHB, TSHR, TTLL13, TTLL2, TUBA8, UBBP2, UBE2E2-DT, UCMA, VSTM1, WDR86-AS1, WFDC12, WFDC6, ZBED2, ZMAT1, ZNF479

Down-regulated or lower (255):
MUSTN1, MEOX2, BMP2, LRRC2, PXN-AS1, BTBD17, ICAM3, SOCS2-AS1, ANO3, ANKRD35, TMEM268, LRFN1, OLFM3, NTS, ABCA5, GCK, DHRS11, PCDH20, TNNC1, ZNF165, CCKBR, TMEM266, AMER1, ELMOD1, CTHRC1,
CENPB, SHISA3, TMEM102, PRKCD, NGF, IDO1, SLC7A11, MTTP, SLC29A1, NME4, PPP1R1B, OLFML3, FLRT3, APCDD1, SCRG1, GDF3, LGALS3BP, SLC10A4, PROK2, TM4SF18, TRAF2, SPTSSB, CFAP95, P2RY1, CAVIN3,
BIK, C8orf44, SPAG17, HTR1D, JAKMIP2-AS1, GNAO1-AS1, TFPI2, STEAP1B, ENO2, GPX3, PHYHD1, LIX1, SRXN1, ICAM4, ANXA1, SP5, DNASE1L1, CLEC10A, SAMD3, AP1S3, CCDC106, DBNDD1, LEFTY1, PRCC, ENPEP,
EMILIN1, RBM42, LINC00458, SYNC, INHBE, C11orf52, DGAT1, ALKBH4, PWAR5, LIN7A, RARRES2, DTX2, FGF12, HPDL, WIF1, CHRNA9, NR3C1, ALPL, C1QTNF4, TMEM185AP1, CXCL3, DPPA3, SLC12A8, RYR1, SCO2,
TRAPPC1, UPP1, PKM, ZBTB45, PPP1R14A, NCKAP5, PLEKHG1, TRPV1, GASK1B, NR4A2, DIAPH2, LIMD2, TRBC2, CDH7, IGFBP3, TNMD, CHST6, ST8SIA1, NUCB1, CTSD, LOC100132147, LOC284242, CLPTM1, H2BC15, HEY2,
PRR4, NBEAL1, PKN1, SPATC1L, PLD3, MAP3K5, NKAIN3, VCAM1, RIPOR2, EOMES, C4orf36, MGAT4C, CCDC125, HPGD, P4HA2, SLC2A6, FBP1, LINC01350, LOC100289049, EMP3, SLC1A5, FILIP1, LOC100288104, C2orf80, NRTN,
SYNGR3, SHISA2, LOC153577, SIPA1, SDF2L1, KEAP1, TMEM100, SOX21, HDAC10, DTX3L, STARD3, LINC00115, SLITRK2, PCDH8, BRINP1, SYNDIG1, DCLK1, LINGO2, IGFBP4, AKT1S1, YBX2, LRRTM4, PFN1, GAS2, ETV4,
PKIB, TBL1Y, TMEM255A, LPAR3, KCNK12, H3C2, COL8A1, CA3, SGK3, HESX1, CNIH3, MAD1L1, SOCS2, PDGFA, HDAC9, PSMB8, BST2, KCNG3, MAMDC2, ID1, P3H2, EVA1C, ZNF792, MMRN1, DAZL,
TYRO3, CDC42EP5, CUZD1, GRAMD2B, EPHA1-AS1, DRAXIN, CEBPD, HS6ST2, LOXL1, FAM227B, FAR2, MRGPRF, LRRC34, ENPP2, IFI16, ADAMTS8, TAF13, LOC100287039, ARHGAP15, CNKSR2, ZNF205, DBNDD2, ZNF256, SCN2A, TNFRSF11A,
TYMSOS, LCTL, TIMP4, ESPNP, CYP2S1, ZIC5, GCHFR, HAS2, APELA, ADM5, DOCK10, TRIP10, SPP1, FAIM, NANOG, KCNN2, GREM1, FNDC4, IL13RA2, FAM149A, EGR2, DACH1, RSPO3, TNNC2, ACOXL,
GABRA3, FAM13C, FBXL15, OLFML2A, WASIR1

Study: GSE71949
